# MCF7 CERDULATINIB 10NM 24H

Organism: Homo sapiens
Source: Enrichr library Sciplex Drug Perturbation Signatures 2025
Set type: genes differentially expressed after treatment with a drug or compound
Resource: https://jaspar.elixir.no/

Up-regulated or higher (497):
ABHD17C ABL2 ADIPOR2 ADISSP AHCYL1 AHDC1 AK1 ALDH7A1 AMBRA1 ANKRD13C AP2A1 APOLD1 ARAP2 ARFGEF3 ARHGAP24 ARHGEF3 ARID1A ARID2 ARIH1 ASTN2 ATAD2 ATG7 ATN1 ATOSA ATP1A4
ATP1B1 ATP2A2 ATP5F1B ATP6V1F ATP6V1G1 ATRX AURKA B3GALNT1 B4GALT1 BABAM2 BAG6 BARD1 BASP1 BBX BCAS3 BCAS4 BCKDHB BLM BRPF3 BTG1 CALCR CALM1 CALM2 CALR CAMSAP2
CAPZA2 CAV1 CBFA2T2 CBX5 CCDC12 CCDC148 CCDC171 CCNI CDC37 CDV3 CELF1 CEMIP2 CENPB CEP192 CEP95 CERS4 CFDP1 CFLAR CHMP1A CHRNA5 CKAP5 CLASP2 CLCN3 CLIC4 CLIP1
CLPTM1L CNOT10 CNST COA1 COG4 COG5 COX19 COX6C CPNE3 CSDE1 CTBP2 CTDSPL2 CTNNA3 CUL7 CXXC5 CYBC1 CYP20A1 DBI DCAKD DDX24 DDX56 DEK DEPDC1B DFFA DIP2C
DLG5 DLGAP5 DNAJB6 DNAJC9 DNMT1 DPY30 DSCAM DSG2 DSPP DSTN DTNB DYRK1A ECHDC2 EIF2AK3 EIF2B4 EIF4A3 EIF5B ELF2 ELOVL2 ELP2 ELP4 EMB ENOPH1 ENOSF1 EPC2
EPRS1 EPS15 EPS8 ERBB4 ERBIN ESR1 FAM168A FAM177A1 FAM91A1 FANCA FANCC FANCL FBXL17 FBXO11 FBXO28 FBXO36 FBXW11 FBXW7 FDPS FERMT2 FHIT FHL2 FKBP9 FNBP1L FTSJ3
GALNT10 GALNT11 GAN GART GATA3 GATAD2A GDE1 GFRA1 GGPS1 GLI3 GMDS GMPS GNAQ GNAS GOLGA4 GOLM2 GOT2 GPBP1 GPHN GREB1 GREB1L GRHL2 GTF2IRD2B GTF3A H2AZ1
HDLBP HECTD1 HIP1 HIPK3 HIVEP3 HNRNPA2B1 HNRNPR HNRNPUL1 HOOK3 HS3ST3A1 HS6ST3 HSBP1 HSF1 HSP90AA1 HSP90AB1 HSP90B1 HSPA9 IDH2 IFT43 IGFBP5 ILF2 IP6K2 IREB2 IRS1 IRS2
ISOC1 ITGAV ITGB5 ITPRID2 ITSN1 ITSN2 KCTD20 KDELR2 KHDRBS1 KHSRP KIAA0232 KIAA1549 KIF13A KIF14 KIF16B KIF21A KLHL36 KMT2A KMT2E KMT5B KPNA6 KRT18 KRT19 KRT8 KSR2
LAMA5 LANCL1 LARP4B LARS1 LARS2 LDLRAD4 LGALS12 LIN54 LITAF LMBR1 LMF1 LUC7L MACROH2A1 MALRD1 MAML3 MAP2K5 MAP3K1 MAP4K5 MAP7D3 MARK2 MAST2 MAVS MAZ MBNL1 MCM7
MCM9 MDN1 MECOM MEPCE MGRN1 MNT MPHOSPH9 MPP2 MRPS18B MRTFB MSH2 MTCH2 MUSK MYB MYBL1 MYH14 MYO5B MYO9A NAA16 NAALADL2 NCAPD2 NCOA3 NECTIN2 NEDD4L NEK7
NELFCD NEMP1 NFATC3 NHSL1 NIN NINJ1 NIPBL NLK NOL10 NPY1R NR2F2 NR6A1 NRDE2 NRIP1 NUCKS1 PABPC1 PALLD PAN3 PAPSS1 PATJ PDE8A PDSS2 PFN1 PHACTR4 PHB1
PHB2 PHIP PKN1 PLEKHB2 PLIN3 PLXDC2 PNISR POGZ PPA2 PPM1D PPP1CB PPP1R12B PPP1R13B PPP4R3B PRAG1 PRCC PREPL PRKAR2A PRKCE PRLR PRPF38B PRPF40A PRPF8 PRR11 PRR14L
PRRC2C PSMA7 PSMB5 PSMC3 PTK2 PTMA PTTG1IP QRICH1 R3HDM2 RAB31 RAD21 RAD23B RAN RANBP17 RAP2C RAPGEF2 RB1CC1 RBL1 RBM15 RBPMS REEP3 REST RHPN2 RMND1 RNASE3
RNASET2 RNF150 RNF168 RNF24 RNF38 RNF43 RNGTT ROCK2 RPL12 RPL13A RPL18A RPL23 RPL37A RPL5 RPN1 RPS20 RPS23 RPSA RRAS2 RTTN S100PBP SACK1B SAMD1 SAMD4B SARAF
SARS2 SCAP SCFD1 SCUBE2 SDK1 SEC16A SEC31A SELENOI SEMA3C SERF2 SERP1 SETD2 SFMBT2 SFXN2 SH3BP5 SHQ1 SIK3 SIPA1L1 SLC19A2 SLC25A25 SLC25A29 SLC25A43 SLC39A11 SMARCA4 SMC6
SMYD3 SND1 SNRPB SOS1 SPIDR SPNS1 SPOP SPOPL SPTSSB SQLE SRGAP1 SRP14 STAMBP STC2 STX6 STX8 SULF2 SUPT6H SYT7 TAC4 TASOR TASP1 TBL1XR1 TCF25 TENT4B
TET3 THBS1 THOC7 THSD4 TJP1 TMBIM6 TMEM183A TMEM192 TMEM263 TMEM64 TMEM65 TNFRSF21 TNRC18 TOM1L1 TOP2A TOPBP1 TPD52 TPI1 TPM4 TPX2 TRAM1 TRIM37 TRPC4AP TSPAN12 TTC3
TTLL10 TUBA1B TUBB TUBD1 TUSC3 TXNIP UBA6 UBE3A UBP1 UBTD2 UGDH ULK1 USP1 USP12 USP24 USP32 USP7 USP8 VCP VEZT VGLL4 VMP1 WAC WAPL WDR26
WDR59 WIPF1 WNK1 WNT7B XBP1 XIAP XPO1 XRCC2 YWHAB YY1 ZBTB4 ZBTB7A ZC3H7A ZHX3 ZNF331 ZNF385B ZNF586 ZNF786 ZNRF1 ZSWIM6 ZXDC ZZZ3

Down-regulated or lower (498):
TTC28 PPM1G INPP4A TOM1L2 SENP6 CYRIB EEF1A2 EIF4G1 ARSG RDX CCDC159 EPHA4 SMIM14 PIK3R1 PICALM CDH18 URB1 KRT80 OSBPL1A MRPL13 CYBA GPATCH2 RAB11FIP3 PARN NDUFS1
CYB561 ECE1 SETX FIS1 ARMC9 GON4L MTCL2 TMSB4X TRIM25 IQGAP1 MYO10 DAGLB MGST1 NVL SEC61A1 GLO1 DNAJC1 HLA-E LRP10 RAB6A DTNA RRP1B EVL GAPDH DENR
IFI27 ARTN PRKG1 LAGE3 KAT6B CST3 WDFY2 SAMD8 SNTB2 PAWR IARS1 PLEKHA6 SDC4 CHD6 SLC35D2 INTS8 RABL6 LPP BUD23 GSE1 MAU2 KLHL20 SEC63 RBM39 ARFGEF1
COX8A ZFHX3 DYNC1H1 HM13 NR2F6 ZNF251 SCGB1D1 ABR RERG CDC42SE2 TPT1 RIGI EXOC4 GIGYF2 UBTF ACTN4 CCT4 C1QBP PUM1 FOXO3 CNKSR3 RPL29 FBXL18 AKAP9 CTNND2
PMP22 TFRC RAD51B NRCAM PPM1B FER RAB5A ATXN7L1 TRIM56 BPTF DPY19L4 SIDT1 KIAA1671 NCOA2 SYT1 DOCK9 PDIA6 RUFY2 CTSD KIAA1217 PPM1E ADGRG6 AHCYL2 ATXN7L3B ATP6AP1
ALMS1 DROSHA PPIA CERS6 CSNK2A2 ZNF609 MYO6 TOP1 CSTF3 KCNMA1 GTF2I ABAT PARD6B NHLRC3 FAU SMAD3 MDM2 FBXW4 EMC3 TRIP12 WWP2 RPS10 MBTD1 NPNT NPC1
SCRN1 TATDN1 WARS1 AGR2 SAP130 KDM5B UBAP2 BCAS1 ABI2 MB21D2 RBM28 CDK5RAP2 RNF13 MARK3 MED13 ZNF37A HERC6 RDH11 LRBA XPC H3-3B BMPR1A RPL21 EXOC2 LRRFIP1
UGGT1 UBE3C GTF2F1 ITPK1 MAST4 ITGB4 SRGAP2 ZNF236 CLINT1 SLK TMPRSS4 ARHGAP35 DOP1A FBXW8 HLTF MED27 COL4A5 EPCAM NAV1 PLCB1 SPTLC2 VPS54 EPC1 PIEZO1 ABHD2
RPL18 RPS17 MTDH GSTK1 CRTC1 ANO6 TGOLN2 NUP98 PHF12 DDRGK1 INPP4B GOLGA2 KDM2A CSE1L TBC1D9 SLC31A1 ASCC1 PARP14 PTPN1 MACROD2 CUL3 RPL35 SMARCA5 NFAT5 DCDC2
NF1 ENO1 CPSF1 PDXDC1 TULP4 TIAM1 SOX13 SON CASK SNRPD2 PXDN PSMD6 SCAMP2 SMURF1 XPO4 CDK6 SUSD1 JARID2 DNASE1L1 FNBP4 LRRC41 TGFB2 STAT1 APOD DDR1
TFF1 GLE1 CAMK1D SIPA1L3 RPL34 GNL2 PUS7 CUX1 DHX15 RFWD3 RAB7A DHX29 NEBL SUPT16H KCNK6 EXT1 NPAS3 MFSD11 SMC1A ASAP1 PAPSS2 AFG3L2 PTGES3 TERF2IP G6PC3
EGR1 RPL35A KIF20B RPS15A RNASE12 OGFR MACF1 TMEM205 DDTL SERGEF MAP7 TAF4 ZC3HAV1 VTI1A CAPN8 RPL37 PRRC2B SAFB LGALS3BP PLXNA4 DAD1 TFDP2 SHANK2 UBR2 HUWE1
ZFAND6 DLGAP3 HEATR5B AREG EPS15L1 NRP1 ARID4B PPFIBP1 RPS6KB1 SLC38A1 PTPN14 USP6NL CDR2 ZBTB35 MKI67 BSG RPLP1 GFPT1 SEPTIN6 RTN3 CCND1 SLC35B1 RERE DYNLL2 SH3D19
RREB1 FOXK1 PCSK6 RPLP2 COX4I1 KAT6A APPBP2 VAV2 CLTA TXNRD1 CLU TSEN2 DNM2 ZMYM2 KYNU PSD3 OSBPL9 SF3B3 APBB2 CCDC186 RPS18 GRB2 PDE7A LRIF1 CA12
AFF4 KPNA1 XRCC5 SLF2 ABTB2 CYFIP1 SGPP1 DHX9 ARHGEF11 USP34 U2SURP ITPR2 MON2 P4HB ZNFX1 HSPA4 MECP2 RPL38 EMP2 PCDH7 ISG15 FRMD5 BCAP29 PPP6R2 MZT2B
ABCC1 ASH1L TRIR ADAR D2HGDH SHTN1 LAPTM4B AGAP1 EP400 SMC3 OSBPL10 PTPRG HSPB1 MAGI3 SRRM2 UBE2H SLC7A2 EFNA5 SEPTIN9 TYW1 KDSR RPL6 GPD1L FPGS AAK1
HDGFL3 RPLP0 PLCB4 FAM120B KARS1 BMP7 PERP LLGL2 CLSTN1 RNF213 PPP4R3A CHMP4B SYNGAP1 TRA2A PAICS BAZ1A RNF121 TRIM14 SUMF2 GAB2 EIF2AK2 FRYL GNS MUC1 NUMB
CORO1B PLOD3 PRDX5 TOX4 SP100 INF2 DHX40 LARGE1 DDX6 PITPNC1 CLDN3 TRIP4 RPS16 PARD3 SPATS2L DCP2 BRIP1 ASCC2 RPS6 CCDC125 CLTC IPO9 CPT1A RBM47 RPL30
TMTC2 PPP1R10 GPR137C RPL28 EPB41L5 MROH1 NECAB1 TPR TANC2 CNOT2 SETD1B SNX4 RNF115 IFI6 SUCLG2 RABGAP1L KPNA2 HELZ2 SLC39A9 ANKRD11 ZKSCAN1 RPS19 SYTL2 TRRAP BUB1
PBX1 CRYBG1 ESYT2 IGF1R SYNE2 EXOC6B MAP4 PEX14 ORC5 RPL31 RPRD2 KIF1B FLNA HMCN1 SPPL3 KIAA1958 CHLSN R3HDM1 SNX8 TLK2 ZER1 CSTPP1 GPC6
